# CPC008 HT29 6H-ncgc00186101-01-10.0

Organism: Homo sapiens
Source: Enrichr library LINCS L1000 Chem Pert
Set type: genes differentially expressed after treatment with a drug or compound
Resource: https://clue.io/

Up-regulated or higher (30):
AICDA, AOAH, APOBEC3A, ARID5B, ATG12, C2orf68, C2orf72, CACTIN, CASP6, CCHCR1, CDK10, CGREF1, CLCN4, CYP1A2, DENR, DHRS12, DLGAP2, ECEL1, EIF3G, HTR3A, ITGA4, MAP2K2, MEIS3P1, MT1G, MTMR7,
NBR1, NCR3, NTRK2, PHGDH, SPP1

Down-regulated or lower (33):
ADCY2, RFX5, NR2E3, ALDOA, CDC14B, ENPP1, ARFRP1, ZNF10, ITGA7, GJA5, KCND2, SMNDC1, CHN2, MISP, PRDM2, DPY19L2P2, REEP4, CD47, CDC27, CUL9, HLA-DRA, MYO10, HTR5A, ALDH9A1, BMAL1,
HSPA1A, POLD4, APMAP, CLEC1B, ALG8, TMEM230, KNOP1, ATP6V0A1
